Organism: Homo sapiens
Source: Harmonizome dataset LINCS L1000 CMAP Signatures of Differentially Expressed Genes for Small Molecules
Set type: small molecule perturbation
Association: gene-small molecule associations by differential expression of gene following small molecule perturbation
Measurement: gene expression by L1000 assay

Increased expression (57):
ASRGL1, VCAN, AZGP1, PEG10, A2M, RFTN1, HLA-DQA1, BBOX1, TBX3, PEG3, PBX1, GABRP, H1-2, FN1, VAV3, MGP, RRP8, ARG2, CTNND1, IRAG2, PLK1, RGS5, SPRED2, MYH11, NUPR1,
CDC42EP3, CD24, LPAR6, MAP7, DEPP1, 1060P11.3, TPM2, FTH1, CYTIP, RCBTB2, CA2, CSTA, DUSP6, NQO1, PRAME, BMP4, CRABP2, AMIGO2, PLIN2, SFRP1, SSBP2, NT5E, PPOX, CRYBG1, PDE4B,
CASP1, RGCC, IDO1, SCGB1D2, CALML4, SLC27A3, SCGB2A1

Decreased expression (22):
- CD47 (CD47 molecule)
- CHAC1 (ChaC glutathione specific gamma-glutamylcyclotransferase 1)
- DICER1 (dicer 1, ribonuclease III)
- EFNB2 (ephrin B2)
- FUT8 (fucosyltransferase 8)
- GOLGA8A (golgin A8 family member A)
- HLTF (helicase like transcription factor)
- HMGCS1 (3-hydroxy-3-methylglutaryl-CoA synthase 1)
- IL6R (interleukin 6 receptor)
- INPP4B (inositol polyphosphate-4-phosphatase type II B)
- LAGE3 (L antigen family member 3)
- LTBP3 (latent transforming growth factor beta binding protein 3)
- NOTCH2NLA (notch 2 N-terminal like A)
- PI3 (peptidase inhibitor 3)
- PPP2R5E (protein phosphatase 2 regulatory subunit B'epsilon)
- PTGES (prostaglandin E synthase)
- RPS11 (ribosomal protein S11)
- RUNX1 (RUNX family transcription factor 1)
- SPRR2B (small proline rich protein 2B)
- TFF1 (trefoil factor 1)
- TNC (tenascin C)
- UGCG (UDP-glucose ceramide glucosyltransferase)

Gene set: BRD-K96433222_-666_A375_6.0_h_10.0_um
